Levobupivacaine (hydrochloride)_CHP-212
Homo sapiens, Harmonizome dataset Tahoe Therapeutics Tahoe 100M Perturbation Atlas

Levobupivacaine (hydrochloride) perturbation in CHP-212 cell line (Tahoe Therapeutics)

Set type: drug perturbation
Association: gene-drug perturbation associations by differential expression of gene following drug perturbation
Measurement: gene expression by RNA-seq

Increased expression (100):
GBE1 LGR5 EEF2 SLC6A6 VEGFA FMN1 HSP90AB1 NREP AKAP12 AGAP1 PRKAR1A SOS1 PTEN PDE4D GPC5 HNRNPA2B1 LSAMP CSNK1A1 RACK1 CDH10 ASPH CENPF BNIP3L FRMD4A DPH6
MYCN BCAT1 KIAA1217 RNF213 SRRM2 NFE2L1 POFUT4 PARP14 TBC1D22A ITPRID2 EIF2AK2 SET MEF2A DNAJC5 SUPT6H PGM3 TAF15 EGLN1 AKAP9 ZNF638 TNIP1 ZC3H11A MDGA2 ZZZ3 APOLD1
GIGYF2 AHR PCDH11Y HDAC4 ATM DST MCL1 RALGAPA1 ESYT2 ARID5B RBMX STK38L ADARB1 GPATCH2L FOSL2 DIAPH2 ARB2A NUFIP2 TPM3 LINGO2 NBAS RARS1 ZNF148 STAT1 PNPLA8
CEP250 SRP68 PHF3 FNDC3B ERGIC2 NRDC RGS4 DHX40 RNF150 PHF21A ARRDC3 ANGPT1 PAICS ARHGEF12 EEF1A1 ENO1 SPTBN1 ZKSCAN1 OSMR NFAT5 LIMCH1 MIDEAS EIF4B YBX1 HOMER1

Decreased expression (100):
IGF2, GAPDH, PTMA, COL1A1, VIM, ACTG1, TMSB10, RPLP1, HELZ, RPL35A, EIF1, RPS24, ARID4B, TRIO, RPS6, RPL38, RPL19, TPT1, KDM3A, ANXA2, IER3, FTL, SMURF2, SYT1, RPS19,
CCND1, RPL23, LRFN5, IGF1R, BMPR2, GULP1, WSB1, MAP1B, MLLT10, LCORL, HIP1, RPL34, FNBP1, MED13, ASH1L, H3-3B, HSPA5, NF1, ACSL3, FOXK2, PDZRN3, NALF1, LUC7L3, WAC, GNAS,
PTPRK, RPL32, RPS11, KPNB1, QKI, PKM, NRG1, RAB1A, MYO6, ZMYM2, APP, COL3A1, NAP1L1, OGA, NUCKS1, NAMPT, CADM2, SETD5, ARPC2, HSP90B1, CNOT2, FKBP10, RPS14, PIAS1, AOPEP,
CRABP2, RTN4, GNB1, RPL31, SSBP2, DSCAM, SP100, NFE2L2, EIF4A1, LMNA, MAP3K2, STRN3, SLC38A2, PPP2R5E, NEK7, RPS3, ATP2B4, UQCRB, HSP90AA1, MKLN1, FBXL20, GPATCH8, RAD21, DDX5, THSD4
